Organism: Homo sapiens
Source: Enrichr library LINCS L1000 Chem Pert
Set type: genes differentially expressed after treatment with a drug or compound
Resource: https://clue.io/

Up-regulated or higher (26):
- AAGAB (alpha and gamma adaptin binding protein)
- ADA (adenosine deaminase)
- ARF6 (ARF GTPase 6)
- CAPRIN1 (cell cycle associated protein 1)
- CCND2 (cyclin D2)
- DICER1 (dicer 1, ribonuclease III)
- EID1 (EP300 interacting inhibitor of differentiation 1)
- FOXM1 (forkhead box M1)
- IGF2R (insulin like growth factor 2 receptor)
- IGFALS (insulin like growth factor binding protein acid labile subunit)
- ING1 (inhibitor of growth family member 1)
- INTS9 (integrator complex subunit 9)
- KCNMA1 (potassium calcium-activated channel subfamily M alpha 1)
- KRIT1 (KRIT1 ankyrin repeat containing)
- MAP2K2 (mitogen-activated protein kinase kinase 2)
- MEIS3P1 (Meis homeobox 3 pseudogene 1)
- MLEC (malectin)
- MT1G (metallothionein 1G)
- NBR1 (NBR1 autophagy cargo receptor)
- NCR3 (natural cytotoxicity triggering receptor 3)
- PHC1 (polyhomeotic homolog 1)
- TATDN2 (TatD DNase domain containing 2)
- WASHC3 (WASH complex subunit 3)
- ZNF329 (zinc finger protein 329)
- ZNF821 (zinc finger protein 821)
- ZNF83 (zinc finger protein 83)

Down-regulated or lower (6):
AGL, CDK16, CEP85, DCUN1D4, DRD1, PTPRK

Gene list: CPC015 MCF7 6H-alaproclate-10.0
